Set: Bepotastine
Species: Homo sapiens
Database: Enrichr library LINCS L1000 Chem Pert Consensus Sigs
Set type: genes differentially expressed after treatment with a drug or compound
Resource: https://maayanlab.cloud/sigcom-lincs/#/Download

Up-regulated or higher (249):
NEFH PFAS CPE TFRC KIAA0930 CCNF CLEC2B DUSP7 OIP5 MXRA5 GALNT12 TPBG CXCL14 ADCY9 PID1 MICAL2 DOCK9 COL3A1 SLC30A1 PRDX2 CA4 MT1E FKBP4 TPSAB1 FOXF1
PBX3 LGALS3BP UBL4A TNFAIP6 SEMA3C AOC3 PLAT HNRNPM NECTIN3 FAM114A1 TMEM45A CORO2A TRIM14 CDKN2A PCNA TESK1 ROBO1 CFH CHGB OSBPL10 CLC LOX SEZ6L2 POSTN BCAP31
UCP2 ASS1 SLBP ABHD3 NUAK1 CPB1 PDE2A PTGER4 AKAP12 XK OXA1L DNAJA3 CXADR FKBP1B MT2A FZD5 DPYSL3 COBLL1 PIP CBX1 SPINK1 PRKAR2B KRT17 FEN1 DAXX
PPP3CA GYG2 NID1 DAP ADCY1 MT1G FGFR2 LPL MCM2 EPB41L4B AKR7A2 GREM1 CARD10 ITGB1BP1 GCG SNX10 GPC3 EXT1 PRPS2 PDGFD ENPP2 PLEKHM1 VASH1 EGLN3 CCDC86
ADIRF SYT1 CD36 WNT5A PDGFC CHGA MT1H HSPA4 ADIPOQ PUS7 PCK1 BEX1 PRKD3 CXCL9 MAGEA12 SPARC LUM GNAI1 LMO2 SLC20A1 DCN CEBPA NR2F1 NPY1R COL1A2
COL5A1 MAGEA6 PSCA RTN2 IFI16 ITIH5 PLXNB2 ANOS1 NADK PMP22 SCGB1D2 LY6E TOX3 LAMP5 LAP3 MDFIC L1CAM TFAP2A ASPH FABP4 NUSAP1 HK2 NVL ADH1B ORC1
STC1 TM4SF1 CHST1 TMSB15A RBBP8 COL15A1 MAGEA3 CYP4B1 GPNMB TUBG1 TBX3 ANPEP TYMS KCNS3 CHN1 ASPN SST NELL2 HSD17B2 ZNF532 UST ST6GAL1 MARCKS MT1HL1 UBQLN2
LAMA4 RSAD2 TBC1D9 COL5A2 FBLN1 PXDN BMPR1A ALB PRKACB EEF1A2 PHTF2 SCGB2A2 SFRP1 SLC38A1 TMT1A PCLO RFTN1 HIC2 AGTR1 HBB TUBB6 CDCA4 GAS1 SLC39A6 CDS1
STX3 PUDP DTL SERPINF1 CDC45 PCSK6 SOWAHC SNAI2 ADH1C TENT5A DCLK1 CA2 SNAP25 IFRD2 VCL CALD1 BST2 PDGFRL ISG15 TENT4A IDO1 RGS5 MFAP5 HSPA8 ZCCHC2
ARNT2 MAGEA1 BRCA1 NAV3 COL6A2 PLA2G4A TRIB2 SLC6A8 TPSB2 IFIT1 PGRMC2 INPP4B SEMA6A NR4A2 EGFL6 ASAP2 SUPV3L1 MMP11 SLC39A14 FASN SLCO3A1 MRPS30 IGF2BP2 MT1F

Down-regulated or lower (245):
ABCA5, ABCC3, ABHD6, ABITRAM, ADD3, ADGRE1, ADGRG2, AGTPBP1, AKR1B10, ALDH1A1, ALDH2, ALDH3A1, ALDH3A2, AMACR, ANXA1, ANXA13, AOC1, AQP4, AREG, ASCL1, BAMBI, BBOX1, BCL11B, BCL2A1, BPGM,
BTG1, CA12, CA8, CALB1, CALML3, CAPG, CAPNS1, CCL20, CCNB2, CD14, CD2, CD200, CD3D, CD3E, CD8A, CEMIP, CEP57, CHI3L1, CHI3L2, CIAO3, CKM, CKS2, CLCF1, COL9A2, COX4I1,
CREB1, CRNN, CRYAB, CRYL1, CSTA, CSTB, CTSB, CTSH, CUEDC1, CXCL1, CXCL2, CXCL3, CXCL5, CXCL8, CYBA, CYBB, CYP24A1, CYP27A1, DDIT3, DKK1, DNMBP, DOK5, DPEP1, DSP, E2F2,
EFNB2, ELF3, EMX2, ENPP4, EPHX1, EREG, ETNPPL, EYA2, F12, FABP7, FAM107A, FAM110B, FBN2, FCGRT, FCN1, FGGY, FLI1, FOXA2, FUCA1, FXYD2, FYB1, GCA, GEM, GFAP, GLDC,
GPM6B, GPR88, GPX2, GPX3, GRN, GSTA4, GSTP1, HERPUD1, HLA-DQA1, HMOX1, ICAM2, ID4, IGFBP2, IGFBP4, IKZF1, IL32, IRS2, ITGAM, ITGB4, KLHL24, KLK10, KLK11, KLK12, KLK13, KRT13,
KRT15, KRT5, KRT6A, KRT6B, KRT81, LAMC2, LCK, LCN2, LGALS3, LGR5, LTA4H, LTF, LY6D, MAL, MAP2K5, MGAM, MMP7, MYBPC1, MYLK, MYO5C, NAMPT, NEDD9, NFAT5, NOL3, NPC2,
NPIPB3, NQO1, NRCAM, PAMR1, PCCA, PCP4, PDE4D, PENK, PERP, PFKL, PGAM1, PGGHG, PHACTR1, PHLDA1, PHYH, PIK3R1, PLBD1, PLCB1, PMP2, PNMA2, PNRC1, POLR2I, PRKCQ, PRPF4, PRUNE2,
PSIP1, PTGDS, PTPN22, PTPRE, RAB25, RAB8B, RCBTB2, RCN1, RHCG, RHOB, RHOC, RNASE6, RPL36, RPRD2, RRAGD, RUBCNL, S100A11, S100A2, S100A8, S100A9, SCD5, SCN3A, SCRG1, SELE, SELENOW,
SELL, SERPINB1, SERPINB2, SFN, SGCB, SLC15A2, SLC17A3, SLC25A14, SLC47A1, SLC5A6, SLC7A7, SLN, SMOX, SNCA, SPINT2, SPRR1B, STEAP1, TACSTD2, TARBP1, TARP, TCF7, TGFBR2, TIMM9, TKTL1, TLR4,
TM4SF20, TMEM176A, TMEM176B, TPD52L1, TRAF3IP2, TRAPPC3, TREM1, TSPOAP1, TSPYL5, TTN, TXNIP, WASHC4, WIF1, YPEL5, ZBTB18, ZBTB38, ZFP36, ZNF226, ZNF266, ZNF91
